Set: BRD-K06405410_-666_MCF7_6.0_h_10.0_um
Species: Homo sapiens
Database: Harmonizome dataset LINCS L1000 CMAP Signatures of Differentially Expressed Genes for Small Molecules
Set type: small molecule perturbation
Association: gene-small molecule associations by differential expression of gene following small molecule perturbation
Measurement: gene expression by L1000 assay

Increased expression (78):
FHL1 ALDOC EPN2 ARG2 PIK3IP1 CSTA NIBAN1 PCK2 MT1M ATF3 ACADVL RGS5 SORBS1 QPCT SLC2A6 FADS2 RND3 VCAM1 CRIP1 H1-0 SCD PDZK1IP1 EPB41L3 MMD FTH1
MAN1A1 ADGRG6 GARS1 MYC SQLE TNFRSF21 DDIT4 IDI1 RHOB WDTC1 DUSP1 SIK1 INSIG1 PLK2 1060P11.3 MAP7 ABHD4 TSC22D3 ALDH1A2 COCH TNFAIP6 SPOCK1 YBX3 HERPUD1 SRC
H1-10 LYZ SAT1 MAP1B PSPH FA2H ARHGEF2 VEGFA MTSS1 AHNAK ASNS BTG1 PLIN2 DEPTOR ST6GALNAC2 BMP6 MSMO1 CHAC1 TBX3 SYNGR1 FADS1 GPC3 TYRP1 FOLR1 HMOX1
CCNG2 TRIB3 TSC22D1

Decreased expression (39):
- ALOX5AP (arachidonate 5-lipoxygenase activating protein)
- ATF5 (activating transcription factor 5)
- CCL4 (C-C motif chemokine ligand 4)
- CCND1 (cyclin D1)
- CD164 (CD164 molecule)
- CP (ceruloplasmin)
- DMD (dystrophin)
- EGR2 (early growth response 2)
- EIF4G1 (eukaryotic translation initiation factor 4 gamma 1)
- GIMAP4 (GTPase, IMAP family member 4)
- GLUL (glutamate-ammonia ligase)
- GPRC5A (G protein-coupled receptor class C group 5 member A)
- HOPX (HOP homeobox)
- IGFBP7 (insulin like growth factor binding protein 7)
- IQGAP1 (IQ motif containing GTPase activating protein 1)
- KCTD12 (potassium channel tetramerization domain containing 12)
- KRT17 (keratin 17)
- KRT7 (keratin 7)
- LMO4 (LIM domain only 4)
- LTF (lactotransferrin)
- MAGEA12 (MAGE family member A12)
- MAGEA3 (MAGE family member A3)
- MAGEA6 (MAGE family member A6)
- MECOM (MDS1 and EVI1 complex locus)
- MMP9 (matrix metallopeptidase 9)
- MYO6 (myosin VI)
- NRIP1 (nuclear receptor interacting protein 1)
- POLR2L (RNA polymerase II, I and III subunit L)
- POSTN (periostin)
- PRKCD (protein kinase C delta)
- PUDP (pseudouridine 5'-phosphatase)
- RPS26 (ribosomal protein S26)
- SELENOP (selenoprotein P)
- SLPI (secretory leukocyte peptidase inhibitor)
- TACSTD2 (tumor associated calcium signal transducer 2)
- TLR4 (toll like receptor 4)
- TNFSF10 (TNF superfamily member 10)
- TOR1A (torsin family 1 member A)
- UBE3C (ubiquitin protein ligase E3C)
